Organism: Mus musculus
Source: Enrichr library Gene Perturbations from GEO
Set type: genes differentially expressed after knockdown, knockout, mutation or overexpression of the named gene
Resource: http://www.ncbi.nlm.nih.gov/geo/

Up-regulated or higher (262):
3000002C10Rik, Abracl, Actb, Actr3, Adk, Ahcy, Amot, Asns, Asnsd1, Atp5f1a, Atp5f1b, Atp5pb, Atp5pd, B230214O09Rik, BC094435, Bex2, Bex3, Btf3, Ca2, Calm1, Calm2, Cct2, Cct4, Cct7, Cct8,
Cdc42ep4, Cdk4, Cdkn1c, Chtop, Cnbp, Cnih1, Cnn3, Cox4i1, Cox7a2, Crmp1, Cst3, Cyb5r1, Dbi, Ddb1, Ddx1, Ddx17, Ddx39b, Ddx5, Degs1, Dll3, Dpysl2, Dstn, Dynlt1a, Eef1a1, Eef1b2,
Eef1g, Eef2, Eif3d, Eif3h, Eif3i, Eif3m, Eif4b, Eif4g2, Eno1b, Eomes, F2r, F2rl1, Fabp5, Fau, Fh1, Fkbp3, Flna, Fmnl2, Fn1, Fst, Fstl1, Fth1, Gars1, Gga2, Gja1,
Glrx3, Cycs, Gm10335, Gm10709, Gm11847, Gm12508, Gm16374, Gm16409, GM19558, Gm3150, Gm3373, GM3601, Gm4076, Gm5526, Gm5805, Gm7334, Gm8203, Gm8225, Gnai2, Gnas, Golm1, Got1, Grsf1, H3f3a, H3f5,
Hes6, Hmga2, Hmgb1, Hmgb3, Hmgn2-ps1, Hmgn5, Hnrnpa0, Hnrnpa1, Hnrnpa2b1, Hnrnpab, Hnrnph1, Hsp90ab1, Hsp90b1, Id1, Ifitm1, Igf2, Ilk, Impdh2, Ivns1abp, Ldha, Lhpp, Lin28a, LOC100047604, LOC100503721, LOC100504949,
Lrrc58, Ly6e, Maged1, Marcks, Marcksl1, Matr3, Mdh1, Mdk, Mest, Morf4l1, Morf4l1-ps1, Mrfap1, Mtch1, Mtm1, Myh9, Myl6, Naca, Nanog, Ndufb11, Ndufs2, Nedd4, Neurog3, Nrep, Nucleolin, Nutf2,
Oat, Oaz1, Odc1, P4hb, Pafah1b3, Paics, Pcbp4, Pdcd4, Peg3, Phc1, Phc2, Pim2, Pkm, Plrg1, Polr1c, Polr2k, Polr2m, Ppid, Ppp1ca, Ppp1cb, Prdx2, Prom1, Prtg, Psma4, Psmb7,
Ptbp1, Ptbp2, Pxdc1, Pmp22, Rack1, Ran, Rbbp7, Rbm3, Rbm7, Rbms1, Rheb, Rnps1, Rpl10, Rpl10a, Rpl14, Rpl14-ps1, Rpl19, Rpl21, Rpl22l1, Rpl23a, Rpl3, Rpl31-ps12, Rpl31-ps17, Rpl36a, Rpl37rt,
Rpl39, Rpl4, Rpl7, Rplp0, Rpn2, Rps11, Rps17, Rps18-ps6, Rps20, Rps24, Rps25, Rps26, Rps27l, Rps3a1, Rps4x, Rps7, Rtn3, Scd2, Sdhb, Selenof, Selenoh, Sem1, Sfxn1, Sh3bgrl, Slc25a4,
Smad4, Snrpe, Snrpg, Snx5, Ssrp1, Stip1, Stmn1, Sumo2, T, Tax1bp3, Tbrg1, Tceal8, Tceal9, Tcp1, Tead2, Tmsb4x, Tomm20, Tpm1, Tpm4, Tpt1, Trh, Trp53i11, Tspan3, Tuba1a, Tubb3,
Tubb5, Uba1, Ube2e1, Uqcrb, Vcp, Vdac2, Vdac3, Vim, Wasf1, Wnt8a, Ywhae, Ywhaq

Down-regulated or lower (338):
Gng3, Srebf1, Wdr74, Ywhab, Rpn1, Rplp1, Pfdn4, Klhl13, Cct5, Atp5f1e, Ccne1, 2410006H16Rik, Lsm4, Eif4ebp1, Gldc, Rhox5, Fus, Mkrn1, Pdcd5, Eras, Rpl8, Rpa1, Rpl26, Adh5, Ndufa2,
Uba52, Mcl1, Ptma, Lyar, Ftl1, Srrm2, Slc3a2, Mbd3, Rpl18, Timm23, Esrp1, Spp1, Rps14, LOC630855, Pfn1, Dctpp1, Cox5b, Rrp15, Bnip3, Med28, Nhp2, Ybx1, Get3, Gm6788, Psmb10,
Dpy30, Mdh2, Srm, Ooep, Lamtor1, Mars1, Samm50, Slc16a1, Rfwd3, Snrpb, Bud31, Dis3, Klf9, Tuba1b, Tcfl5, Dazap2, Rpl32, Dek, Mrps12, Dppa4, Pabpn1, Rab25, Ifitm2, Ube2s, Snhg8,
Chchd2, Mrps24, Gnl2, Glud1, Usp28, Swi5, Sf3b5, LOC100048552, Zbtb8a, Akr1a1, Mki67, Tma7, Txn1, Arpc3, Trim28, Eif3c, LOC100045866, Cstb, Uqcr11, Ube2c, Acat2, Zfas1, Gm9564, Mif, Set,
Abcc4, Hint1, Rps8, Cdca5, Tipin, Phf10, Prmt1, Atp5pf, Rbmxl1, Ier3, Nup37, Pgd, Klf2, Gm10269, Nme2, Dusp1, Akr1b1, Skil, Mrpl22, Tkt, Nop56, Fam3c, Gm9790, Dhx16, Dnmt3b,
Tomm6, Hspb1, Cbr3, Cdt1, Vps35, Krt18, Rpl13a, Psmb3, Phb1, Atad3a, Gm10268, Bccip, Sephs2, Bax, Sub1, Ldhb, LOC100503055, Naf1, Rpl22, Mt1, Mad2l1, Cd9, Chchd10, Malat1, Serbp1,
Psat1, Rpl35, Slc2a3, Rpl9, Btaf1, Ubc, Tmem165, Gsta4, Trim25, Gpx4, Anp32b, Snrpd2, Vdac1, Pcna, Pdap1, U2af1, Tdh, Arln, Bptf, 1810009A15Rik, Ptch1, Ctnnb1, Cdk8, Actg1, Rpsa,
Sod1, Rpl27a, Cox6a1, Dazap1, Taf9, Prdx1, Banf1, Ndufs7, Mlf2, Rpl18a, Ccnb1, Lmnb1, Zfp600, Mcm5, Ifrd1, Hspe1, Rpl35a, 1110038B12Rik, Gm12481, Sf3a2, Rpl7a, Blvrb, Mt2, Eif1, Morc1,
Tdrd12, Psmd14, Hikeshi, Lsm5, Jarid2, Kdm3a, Resf1, Rpl13, Rpl34, Pam16, Glo1, Gpi1, Cldn7, Atf1, Tcf7l1, Ptges3, Tomm5, Sox2, Ranbp1, Ndufv3, Slc2a1, Polr2l, Nid2, Snhg1, Slc7a3,
Pfkp, Rps27a, Uba2, Hspa8, Dppa5a, Rtraf, Rps12, Eif3g, Nip7, Xpo1, Fabp3, Snrpd3, Rpl24, Drosha, Chchd4, C1qbp, Snrpa1, Tex10, Fnta, Nr0b1, Aire, Pmm1, Gm8615, Prelid1, Pfdn6,
Ddit4, Mrpl40, Hnrnpd, Bex1, Vti1b, Rpl28, Pou3f1, Phgdh, Gstp1, Pgam1, Hsp90aa1, Rpl39l, Emg1, Snord47, Iqschfp, Gar1, Rpl17, Mrpl12, Pprc1, Twf2, Rps28, Pnp, Klhdc3, Rad17, Skp1,
Cks1b, Zfp42, Rpl36, Sap30, Rpl36al, Emb, Apoe, Hspa5, Platr10, Cks2, Jade1, Csrp2, Qdpr, Mrpl20, Tex30, Slirp, Lrwd1, Tuba4a, Wdr3, Cfl1, Trim59, Gapdh, Dppa2, G3bp2, Elob,
Akap12, Cyc1, Hnrnpu, Gab1, Rpl38, Ppa1, Pabpc1, Atp5f1c, Tpi1, Rps15, Rab9, Rps4l, Timm13, Park7, Rps16-ps2, Ybx3, Chmp4b, Upp1, Polr2i, Rps10, Tmsb10, Rpl17-ps10, Clpp, L1td1, Cdh1,
Syce2, Hnrnpa3, Rplp2, Ifitm3, Gstt2, Nup88, Hnrnpc, Aldoa, Eif2s1, Utf1, Ppib, Fastkd5, Cs

Gene list: Neurog3 OE mouse GSE3653 sample 2585
Study: GSE3653
